# SPIN2A

Organism: Homo sapiens
Source: Harmonizome dataset CM4AI KOLF21J CRISPRi Gene Perturbation Atlas
Set type: gene perturbation
Association: gene-gene perturbation associations by differential expression of gene A following perturbation of gene B
Measurement: gene expression by RNA-seq

spindlin family, member 2A. This gene encodes one of three members of the DXF34 gene family, located in a 100-kb region of chromosome Xp11.21. [provided by RefSeq, Nov 2009] (NCBI Entrez Gene Database, 54466)

Increased expression (250):
USH1G, FIMP1, ZNF492, LRRIQ3, PROZ, SPOCK2, RERGL, PRSS36, SOX7, ZGLP1, MESP1, PRSS55, CMPK2, KIAA2012, CCDC73, RGPD4, MEIG1, SEL1L2, IRX4, BRDT, SFXN3, PCDHGB7, CFI, APLN, ICAM5,
KCNA7, TWIST1, SULT1A3, TYRP1, SLC39A5, TNFSF13, GIMAP4, LILRB3, MEI1, XCL1, CARTPT, MFAP5, GABRA4, SSTR3, DIRAS3, ASMT, TRPV5, SERTM1, HIC1, STEAP4, LEP, FGF4, IL23R, FAM81B, AMELX,
NRSN1, ITIH6, MPP4, GUCY2F, ZNF324B, CRX, FABP12, LGI1, ACOT12, MLF1, TMC2, AIPL1, OR1L8, LYVE1, SPATA31H1, SPI1, ELOVL3, CYP2C9, TMPRSS6, IMPG1, ABCA9, GATA3, MROH5, ACE2, CDKN2A,
MYH3, RAG2, HSFX3, IRF2-DT, C8orf90, GARIN5B, CBY2, MPIG6B, DNAAF8, G6PC1, TTLL13, SELP, GJD2, C1QL4, SPINK4, PRELP, BTK, DCAF4L1, PCDHB4, HES3, PNMA5, RRAD, SLC25A41, OR2AG2, WDR87,
ASB15, KLRF1, KCNG4, DMP1, IL12RB1, FAM3D, WEE2, SBK3, CD274, CFAP74, INHBC, LRRC56, ZMYND10, CCDC152, UFSP1, EXTL1, CST1, S100A14, PIH1D2, GPR150, C11orf96, NOX1, MAGEA2B, A3GALT2, GPR50,
GNG8, KCNC2, KRT17, MPZL2, PHOSPHO1, LMOD3, ALAS2, PCDHGB5, DCLK3, LCN1, BCL2L10, CD28, EXD1, LMX1A, C10orf105, CLEC18B, PLA2G5, SYCE1, BHLHA15, OTOP3, VAV1, KLF1, CAMK2B, LAIR1, ALOXE3,
LYL1, FOS, CFAP47, CFB, PTPN22, DLEC1, TBC1D26, TBC1D28, TMPRSS15, DNAH8, MST1, MT1A, IRX5, RNF222, PITX3, CD3E, PPP1R3G, WFDC11, GREM2, FOSB, ADRA1B, DMTN, TMIGD3, MMP13, DMBT1,
MAPK11, CLDN4, SMC1B, MBLAC1, RAB5A, ZNF2, SLC22A4, MAP4K1, C1orf159, SPOPL, CATSPER2, G6PD, APMAP, PHEX, C12orf57, MYEF2, CCT6A, CBR1, GPC6, MAGOHB, SLC38A2, SMAD2, DNAAF10, TMED2, MANBA,
CASKIN2, CHIC2, ATF6B, SUMF1, SYDE1, ATP8B4, CSAD, MAP3K15, RNF10, SLTM, FMNL2, TJP3, NGLY1, CSRP1, CCR9, CDK5R1, OARD1, LOC107985101, DAGLA, UAP1, SYCP2L, COL8A2, FLT3LG, TMSB15C, NUDC,
TIMM10B, CLCN4, PIK3C3, TUBGCP4, CHORDC1, TSSC4, MFSD1, ZWILCH, CALU, RSPH3, SYDE2, TCTN2, EIF4G1, TEKT3, CCDC177, TEX19, MARCHF10, RNF128, EPHA10, HSD17B10, RBM24, KCTD2, EPHA7, CDC26, BPHL

Decreased expression (117):
B3GNT4 SEMA4F REEP6 ATAD3C SAXO5 MYO1A ZNF266 MKLN1 CAMK1G PRSS27 ACADL KCNK13 CYP7B1 CBFA2T3 WBP2NL HLA-DRB1 ABI3BP GMFG KIF1C-AS1 TMEM238L TMPRSS5 HTR3E ZFP2 ZAN TM6SF2
DZANK1 SLC6A9 OLIG1 SLC23A1 C19orf38 C1orf146 STAB1 SLC14A1 GRIN1 LHX2 ZNF843 CTF1 CDH17 VSTM1 FBXL22 CD200R1 RANBP3L CCDC78 SVOP SCARF1 KLHDC8A ZNF717 NPAS2 DPH7 EXD3
SMC4 AP2B1 CYGB STRIP2 IDNK TTLL4 POLR3H THSD7B ERAL1 MYL9 NALCN KCNE5 MEDAG LYSMD1 SAMD10 ACSS1 ARL11 ADAP2 MASTL PHLPP2 MATN1 TIMM13 TRIL FERMT3 BICDL1
MECR FSTL1 JPT2 RIOX2 SIPA1L2 INPP5J PHAF1 ISCA2 MRPS18B CNTNAP3 TMEM269 GLIPR1L1 AQP5 RND1 ZBBX FBXO48 KDM3A NT5C CASTOR2 SLC16A12 PRKRIP1 ENTREP1 IVD B3GNT7 TUSC3
CDC42EP2 TUBB4B HEATR3 MED12L PLEKHH1 NANP CEP68 NODAL DGKI CXADR ZNF764 TMEM25 UNC119B FOXH1 ATAD3B ZNF775 KHDC4
